# CPC011 HT29 6H-disulfiram-10.0

Organism: Homo sapiens
Source: Enrichr library LINCS L1000 Chem Pert
Set type: genes differentially expressed after treatment with a drug or compound
Resource: https://clue.io/

Up-regulated or higher (49):
AASS ADH5 AP1M2 AP2S1 APOE APPBP2 ARHGAP25 ATAD2 ATP11A BAP1 BCLAF1 BCR BFSP2 BRD3OS C5 CCR1 CCR9 CEP85 CHMP1B CIB2 CNPY2 COL1A1 COPZ2 CPS1 DICER1
EDEM3 ERLIN1 FAM234B FOXC2 GLP2R GMCL1 HNF4G HOMER2 HSP90B1 HTR5A ITGB3 MELK NPM1 NR2F6 PHGDH PMM2 PMPCA PNLIPRP2 PTK2B RARB SH3BP5 UTP25 VIPAS39 ZNF586

Down-regulated or lower (11):
- ABCA8 (ATP binding cassette subfamily A member 8)
- EGFR (epidermal growth factor receptor)
- HIF1AN (hypoxia inducible factor 1 subunit alpha inhibitor)
- MAPKAPK2 (MAPK activated protein kinase 2)
- ATP6V1D (ATPase H+ transporting V1 subunit D)
- ACOT7 (acyl-CoA thioesterase 7)
- NPC1 (NPC intracellular cholesterol transporter 1)
- YRDC (yrdC N6-threonylcarbamoyltransferase domain containing)
- DPP6 (dipeptidyl peptidase like 6)
- SCP2 (sterol carrier protein 2)
- ELAVL1 (ELAV like RNA binding protein 1)
